Silenced gene: NIBAN1
Species: Homo sapiens
Database: CM4AI KOLF21J CRISPRi Gene Perturbation Atlas, Harmonizome

Up-regulated genes (252):
ABCA12 ABHD4 ACHE ADAM2 ADH1A ADRB1 AIF1L AKAIN1 AKR1C1 AKR1D1 ALX1 ANXA13 APBB3 APOB APOH ARF4 ARSF ASAP2 ASB1 ATG4A BBS5 BHLHA9 BMAL2 BSG BSND
BST1 BTN3A3 C12orf71 C19orf67 C1orf167 C1QL1 C1QTNF9B CAMK1G CAMP CAPN14 CAPN6 CCDC9B CD22 CD226 CD70 CD86 CDCP2 CDH12 CDH6 CDK2AP2 CDK5R1 CEP68 CERKL CFAP97D2 CLDN16
COL19A1 COL9A2 COXFA4L3 CPHXL CPLX3 CRIP1 CTCFL DND1 DUSP11 DYNC1H1 ELL3 EPPIN ERFL ERVFRD-1 ERVW-1 FABP1 FAM110B FAM153A FAM228B FGGY FMO1 FXYD3 GAGE10 GAPDH GBE1
GBX2 GC GCKR GDF9 GGACT GGTA1 GGTLC1 GIP GOLGA6L10 GPR149 GPR179 GPR21 GRAP GSTT4 H2BW1 H3C14 H4C12 HEATR4 HFE HPX HSD11B1L HSD17B1 HSPA8 IFNGR2 IFNL4
IGF2 KCNK17 KCNS1 KIAA1755 KRTAP13-4 KRTCAP2 LAMP3 LARS2 LGALS3BP LGALS9 LINGO4 LMOD3 LOC124900192 LOC124909439 LRRC43 LSMEM1 LY96 LYSMD1 MAGEA10 MAGEB1 MAGEH1 MAP3K19 MAPK9 MARCHF10 MARCHF2
MAZ MCHR1 MEIKIN METTL18 MIER2 MINDY2 MRPS10 MRPS7 MSANTD1 NEU4 NFE2 NIM1K NLRP14 NTN5 NTSR2 NUDT18 OC90 OOSP3 OR13A1 OR52E4 OSCAR OSR2 OTP OTX1 OXSM
P2RX2 P2RY13 PADI4 PCDHA7 PHYHIPL PICK1 PIH1D2 PKD1L1 PKD2L1 PLA1A PLA2G10 PLCH2 PLET1 PNMA5 PPP1R8 PRB3 PRDM1 PRR4 PSMB4 PTGDR2 PTGER4 PVALEF PYCARD RAG1 RASGRP3
RIBC1 RIC8A RNF222 RNF39 ROPN1L RPL12 RUFY4 SBSN SCRT2 SDR39U1 SEL1L2 SH2B1 SIGLEC15 SLC10A5 SLC26A3 SLC28A1 SLC39A12 SLC39A7 SLC7A1 SLCO2B1 SLX9 SMKR1 SNAP91 SNTG1 SP100
SPAG8 SPATA20 SPINK4 SPINK9 SRD5A2 SSC4D ST6GALNAC3 SUCLA2 SVOP SYTL4 TAS2R31 TBC1D28 TBX15 TBX3 TDRD6 TEKT2 TFPI THOC3 TMEM233 TMEM269 TMEM271 TMEM275 TMEM31 TMEM39A TMEM88
TNFRSF19 TPCN2 TRAF3IP3 TRAPPC12 TRIM29 TRIM7 TRIM74 TRPT1 TRPV2 TTC16 TTC22 TUSC3 TYRP1 UBE2U UPP2 VTN VWA7 WDR64 WNT3A XRCC2 ZNF396 ZNF541 ZNF597 ZNF804B ZNF835
ZNF839 ZSWIM2
